MCF7 ZM 447439 1ΜM 24H
Homo sapiens, Enrichr library Sciplex Drug Perturbation Signatures 2025

Set type: genes differentially expressed after treatment with a drug or compound
Resource: https://jaspar.elixir.no/

Up-regulated or higher (497):
MAPK1IP1L, GSTK1, GNA13, MYCBP2, CD276, RPL31, COPE, PTPRF, S100A10, ZNF804B, RPS29, NEDD9, KTN1, SLC2A1, MRPS11, ESR1, IREB2, SESN1, MCC, STARD10, BATF, PARD3B, NEDD8, GHITM, INTS6,
AGPAT3, SMAD3, ATP5F1D, TACC2, AKR1A1, TMEM178B, LAMC1, LRP11, FNBP1, H2BC5, PTPRG, ETFA, CENATAC, TRAPPC10, H1-10, UBC, NFAT5, RPL18, GRINA, METRN, RAP1GDS1, ASTN2, SLC71A2, UBN2, SHB,
HSP90AA1, AHI1, MBD5, PDZRN3, MIPOL1, ZDHHC20, CHD6, VPS72, OPN3, BNIP3, OGDH, FAU, DTNBP1, CDC42SE2, PRKRIP1, MARK3, MAP2K2, OPHN1, MSI2, SIK3, ABCA12, JMJD1C, YME1L1, CTTN, KRT18,
SPATS2, ALCAM, GTF2F1, PRKG1, ZKSCAN1, RPS17, RFX7, FBXL17, ERO1A, VPS41, FRAS1, SLC20A2, CELF1, SAMD12, FOXRED2, EVI5, UQCRC2, SDC4, RPL28, ATG9A, STUB1, CASK, FHIT, ZMIZ2, SUMF2,
FAM234A, RPL23A, GSK3B, PPM1D, RPL10A, CDC42BPA, ACBD6, ARFGEF2, PRKAR2A, TAOK1, ZMYND11, VPS26A, EI24, ATP1B3, ANKRD17, XIAP, RPL37, DRAM1, ROBO1, GOLGA8B, CYP1B1, ATXN1, DDI2, CST3, GNS,
ZC3HAV1, ERBB4, MIB1, PIGL, TSC22D1, MPP2, ATG7, UBL4A, EXT1, STC2, TRAF3, MAP3K9, RPL15, YIPF4, GRSF1, CCND1, CFAP161, HSPB1, GPHN, PSMC5, ARPC1B, CNNM2, ASCC3, SPAG9, MKNK1,
PSMB5, WNT7B, RPS14, FAM107B, SUMO2, MTERF1, CAPN8, PKIB, MYH14, UBP1, TENT5A, LPCAT1, SLC38A2, IGSF1, HERC1, BCL2L1, YLPM1, RPS5, IMMP2L, RPS6KB1, ANXA2, SPECC1, GALNTL6, RPS23, PCDHB16,
CLDN4, CD44, RPS7, STAP2, RSRC1, CUEDC1, SEMA5A, RPL27, BABAM2, PKM, EPB41L4B, SCD5, TMBIM6, RPS28, RALGAPA2, SHROOM3, BCAS3, RTN3, STXBP5, PSME1, RPS15, FLVCR2, SUPT3H, PRKAR1B, RPL18A,
THSD4, HDGFL3, METTL6, RPL39, RAD51B, PARK7, TCF12, COBL, GSN, TSTD1, GNAS, GPRC5A, IGF1R, ENSA, KRT8, SPTSSB, SRGAP1, RPS11, DICER1, DSTN, PACS1, BASP1, COPS9, CUX1, ITM2B,
DPP7, RPL19, RAPH1, PSPC1, IQGAP1, RGS6, DNAJC5, MEGF8, CTNNA3, WDR59, VTI1A, BCL2, KDM5B, AKT1, MAP3K3, INPP4B, CLDN3, TBL1XR1, COL4A5, HSBP1, MYO16, ATP5F1C, STRN3, RPLP1, EPHA4,
MYL6, PCNX4, RPS19, DTNA, FUT8, RPL21, TESK2, PRELID3B, CLCN7, EIF1, ARHGEF28, CDKAL1, SLC6A14, SERINC5, CBR4, TMED10, PPIP5K2, MAP7, ANO6, SPCS3, KMT2E, SYT1, TOM1L2, CCDC57, REV3L,
DHCR24, GSTCD, GSPT1, GRN, JAK2, NIBAN2, ATP13A1, TMEM164, MDGA2, SH3BP5, TBC1D9, ATOSA, MAP4, NDUFAF6, MRPL12, HIBCH, CAPNS1, MYOF, XPC, PSMD4, SUGP2, PIN4, PTMS, MGRN1, PPFIA1,
RHOC, NAA25, HS6ST3, TRIO, ZNF106, GPBP1, MDM2, CLTC, RNF19A, PTPRA, PRKCSH, SECISBP2, RB1CC1, AP1G1, ST3GAL1, ACER2, SIVA1, S100A11, RPL35A, CLTA, ELOVL2, KARS1, TNFRSF21, TMTC3, AFF1,
AEBP2, ANKRD44, GLCCI1, ARPP19, GATAD2B, RPLP2, DTD1, ANKRD46, BCAS1, GAS2L3, KPNA1, VPS51, H2BC8, COX5A, PFKP, PCDH7, LPP, PLD3, SIAH2, CERS2, DHX57, ZNF146, H2AC6, BICRAL, SEC24B,
ZMYM5, ZBTB7A, SUPT20H, UBL3, GNB1, GNPNAT1, NHERF1, TRA2A, MACC1, TRAPPC9, SCAP, PITPNA, ZNF609, IKBIP, RPL30, GPHRA, RPLP0, YY1, MLPH, PALLD, ENOX2, SGSM2, PRSS23, UVRAG, TMEM165,
USP3, APLP2, PIP5K1A, LEO1, RPS27A, SOS2, ATP5F1E, RPL35, ATP6V0D1, MAP3K1, HRNR, RNF130, PPDPF, IP6K1, POTEF, ARHGAP32, NAV1, MB21D2, ABLIM2, UQCRH, RPL29, SFMBT1, RPS13, MAST4, REXO2,
CCSER1, UBE2R2, ARID4A, KRT19, HERC4, WNK1, DDAH1, FTH1, CACNG4, RPS25, SYNRG, EEF1A2, RALGPS1, RPL7, GIPC1, CENPB, KANSL1, RPS6, MAVS, TBC1D5, BMPR2, RAB3D, CEP290, SMG6, CLINT1,
MACROH2A1, PLXNA4, ARHGEF10L, MRPL37, CXXC5, NCOA2, SOS1, ABCC5, PURA, STARD13, RABGAP1L, PHLDA3, FLNA, SLC19A2, BAZ1A, LDLRAD3, RPL6, SLC2A10, COX6C, MAZ, RAB31, TET2, CSDE1, SQSTM1, TBL1X,
HEXA, LGALS3, EIF4G3, CAMSAP2, PLCB1, WDFY3, KIAA1217, NOA1, CDPF1, DENND1A, TSC22D2, RPS3, BRD10, AK3, GPC6, RIC8B, RPS21, HMGB1, NR3C1, TANC2, NQO1, GDNF, ACTG1, MGLL, SPATA7,
ARHGAP10, ERGIC1, TPGS1, TRIM37, SLC52A2, SMYD3, ERC2, CALCR, BMERB1, CTSH, PRKAA1, RALGAPA1, PATJ, NIPSNAP2, PXDN, MRPL13, DCLK1, RABGAP1, CADM1, MACROD2, PDS5A, SLC2A13

Down-regulated or lower (498):
ABCB9, ABHD2, ABI2, ACACA, ACER3, ACSL3, ACYP2, ADAMTS19, ADAR, ADARB1, ADGRG6, ADGRL1, ADGRV1, AFG2A, AGAP1, AGO2, AGO3, AGR2, AHNAK, AK8, AMZ1, ANKIB1, ANKRD11, ANKRD23, ANKS1B,
AP3B1, APPBP2, AREG, ARFIP1, ARHGAP24, ARHGAP35, ARID1A, ARID4B, ARSG, ASF1B, ASPM, ATAD2, ATAD2B, ATIC, ATP11B, ATP1A4, ATP2A3, ATP2C2, ATP5MC2, ATP8B1, ATP9B, AUTS2, AVL9, B4GALT1, BARD1,
BAZ1B, BCAS4, BCLAF1, BLM, BLTP2, BMP7, BOD1L1, BORCS5, BPTF, BRCA1, BRCA2, BRD4, BRIP1, BSG, CA12, CALR, CALU, CANX, CARMIL1, CASZ1, CBX5, CCNF, CCNY, CCT5, CDCA4,
CDH18, CDK5RAP2, CDT1, CELSR1, CELSR2, CENPF, CENPP, CEP162, CHD1, CHD4, CHD9, CHEK2, CHLSN, CKAP5, CLN6, CMSS1, CMTM4, CNOT2, COBLL1, CREBBP, CRTC3, CTCF, DAGLB, DDB1, DDX17,
DDX56, DGKH, DHDDS, DHTKD1, DIAPH1, DIAPH2, DIDO1, DIP2B, DLG1, DNA2, DNAJC1, DNAJC22, DNAJC7, DNM1, DOCK1, DOP1B, DPH6, DPYD, DSCAM, DSPP, DYNC1H1, E2F3, EAPP, ECPAS, ECT2,
EEA1, EEF1A1, EIF2AK1, EIF2AK2, EIF3E, EIF4B, EIF4G1, ELAPOR1, ELF2, ELP2, EMCN, EMP2, ENO1, ENOSF1, EPRS1, ERBB3, ERBIN, ERCC6L2, ESYT1, EVL, EWSR1, EYA3, EZH2, EZR, FANCA,
FANCI, FBXO34, FBXO42, FDPS, FNDC3B, FOXP1, FREM2, FUS, FZR1, GAB2, GABPB2, GAPDH, GATA3, GATAD2A, GCN1, GDI2, GFRA1, GIGYF2, GINS1, GLG1, GNAQ, GNPTAB, GOLGA2, GPATCH8, GPD1L,
GPR107, GPSM2, GRB2, GREB1, GRHL2, GSE1, GTF2IRD1, H2AJ, H2AZ2, HACD2, HDLBP, HEATR6, HECTD4, HELLS, HELZ2, HIF1A, HIP1, HIVEP3, HNRNPK, HNRNPU, HNRNPUL1, HPCAL1, HS3ST3A1, HSCB, HSDL2,
HSP90B1, HSPA5, HSPD1, ICMT, IFI6, ILF3, IPO9, IQANK1, IRS1, ITGB1, ITGB4, JARID2, JUP, KAT6B, KCNK6, KHDC4, KIF4A, KMT2C, KNOP1, KPNB1, LAPTM4A, LDHA, LDLR, LDLRAD4, LMBR1,
LOC112694756, LRIG1, LRP1B, LRPPRC, LRRFIP2, MAGI3, MAP3K20, MAP4K3, MAP4K5, MASTL, MAU2, MBTD1, MCM4, MELK, METTL2A, MGMT, MGST1, MICAL3, MIS18BP1, MKI67, MPHOSPH9, MTA3, MTDH, MTSS1, MYBL1,
MYH9, MYO10, MYO1E, MYO5C, MYO6, NAA35, NAP1L1, NAP1L4, NBAS, NCAPD2, NCAPG2, NCOA6, NCOR1, NCOR2, NDUFS1, NEBL, NECAB1, NELFCD, NEMP1, NETO2, NFIB, NHSL1, NOP56, NOP58, NOS1AP,
NPAT, NPDC1, NR2F2, NRCAM, NRIP1, NSD3, NSMCE2, NT5C2, NT5C3A, NTN1, NUP107, NUP160, NUP214, NUSAP1, ODF2, OGA, OGFR, OLA1, PABPC1, PARD3, PARD6B, PARN, PARP6, PBX3, PCMT1,
PCNT, PDE7A, PEAK1, PFKFB3, PHF14, PHLPP2, PIEZO1, PIP4K2A, PKMYT1, PMEPA1, POLDIP3, POLK, PPCDC, PPIB, PPM1E, PPM1G, PPM1H, PPP3CA, PPP6R2, PRAG1, PRKCE, PRKDC, PRLR, PRP4K, PRR11,
PRRC2B, PRRC2C, PSMB1, PSMD12, PSMD6, PTBP2, PTBP3, PTGES2, PTMA, PTPRS, PUM2, QKI, R3HDM2, RAB10, RAB7A, RABL6, RAI1, RANBP17, RBBP6, RBL1, RBM25, RBM39, RBPMS, RCOR1, RDX,
REST, RFWD3, RHPN2, RNF149, RNF168, RNF4, RNGTT, RPL14, RPL7A, RPN2, RPRD2, RPS2, RPS6KA5, RTN2, RTN4, RUNX1, SACK1B, SAP130, SCD, SCLT1, SEC16A, SEMA3C, SEMA4B, SEPTIN11, SEPTIN7,
SETD3, SETD5, SETX, SF3B3, SH3D19, SHANK2, SIN3A, SIPA1L3, SKA2, SLC1A5, SLC24A3, SLC25A2, SLC25A24, SLC25A25, SLC39A6, SLC44A2, SLC4A10, SLC4A7, SLC6A4, SLC7A2, SLC9A7, SLC9A8, SLF2, SMARCA4, SMC1A,
SMC4, SMCHD1, SMG1, SMIM14, SMIM44, SMURF1, SNRNP200, SNRNP70, SNRPA, SON, SORT1, SOX4, SPICE1, SPIDR, SPTAN1, SQLE, SRGAP2, SRRM1, SRRM2, SRSF4, STAG2, STAT1, STIP1, STK24, STK39,
STRN, SULF2, SYAP1, SYNE2, SYTL4, TACC3, TAPBP, TCF20, TCF25, TCF7L2, TFF3, TGOLN2, TIAM1, TJP1, TLK2, TMCC1, TMEM150C, TMOD3, TMPO, TNPO2, TNRC18, TNRC6A, TOP6BL, TOPBP1, TPI1,
TPM3, TPM4, TPR, TRIM14, TRIM25, TRIM33, TRIP11, TRPM7, TTC28, TUBB, TUBD1, UACA, UBB, UBE2D2, UBE2G1, UBE2H, UBE4B, UBR4, UBR5, UBTF, UNK, USP1, USP14, USP22, USP32,
USP34, USP6NL, UTRN, VAPB, VIRMA, VMP1, WAC, WASF2, WWOX, XBP1, XPO1, ZC3H18, ZFAND6, ZFP36L2, ZMYM4, ZMYND8, ZNF292, ZNF398, ZNF638, ZNF644, ZNF680, ZNF789, ZZZ3
